Organism: Homo sapiens
Source: Enrichr library Old CMAP
Set type: genes differentially expressed after treatment with a drug or compound
Resource: http://www.broadinstitute.org/cmap/

Up-regulated or higher (100):
- ABCC3 (ATP binding cassette subfamily C member 3)
- AKT3 (AKT serine/threonine kinase 3)
- ALOX5 (arachidonate 5-lipoxygenase)
- AMPD3 (adenosine monophosphate deaminase 3)
- ANKRD2 (ankyrin repeat domain 2)
- AP2A2 (adaptor related protein complex 2 subunit alpha 2)
- ARHGEF10 (Rho guanine nucleotide exchange factor 10)
- ASIC1 (acid sensing ion channel subunit 1)
- ATP6AP2 (ATPase H+ transporting accessory protein 2)
- BAZ2A (bromodomain adjacent to zinc finger domain 2A)
- BCAS1 (brain enriched myelin associated protein 1)
- BTF3P11 (basic transcription factor 3 pseudogene 11)
- C1orf54 (chromosome 1 open reading frame 54)
- C1QL1 (complement C1q like 1)
- CALML5 (calmodulin like 5)
- CATSPERZ (catsper channel auxiliary subunit zeta)
- CBLIF (cobalamin binding intrinsic factor)
- CD1A (CD1a molecule)
- CEP135 (centrosomal protein 135)
- CHD9 (chromodomain helicase DNA binding protein 9)
- CHM (CHM Rab escort protein)
- CLTC (clathrin heavy chain)
- COL1A1 (collagen type I alpha 1 chain)
- CRH (corticotropin releasing hormone)
- CRISP2 (cysteine rich secretory protein 2)
- CRYBG2 (crystallin beta-gamma domain containing 2)
- CTBS (chitobiase)
- CTNS (cystinosin, lysosomal cystine transporter)
- DGCR5 (DiGeorge syndrome critical region gene 5)
- DUSP10 (dual specificity phosphatase 10)
- ELOVL2 (ELOVL fatty acid elongase 2)
- EMID1 (EMI domain containing 1)
- EN1 (engrailed homeobox 1)
- ENTPD1 (ectonucleoside triphosphate diphosphohydrolase 1)
- ERC1 (ELKS/RAB6-interacting/CAST family member 1)
- EVA1B (eva-1 homolog B)
- FRMD4B (FERM domain containing 4B)
- FSCN3 (fascin actin-bundling protein 3)
- FUT9 (fucosyltransferase 9)
- GIMAP6 (GTPase, IMAP family member 6)
- GJA8 (gap junction protein alpha 8)
- GLIPR1 (GLI pathogenesis related 1)
- GNG3 (G protein subunit gamma 3)
- GRM2 (glutamate metabotropic receptor 2)
- GSAP (gamma-secretase activating protein)
- H4C4 (H4 clustered histone 4)
- HIPK3 (homeodomain interacting protein kinase 3)
- HLCS (holocarboxylase synthetase)
- IL21 (interleukin 21)
- IST1 (IST1 factor associated with ESCRT-III)
- KANSL1L (KAT8 regulatory NSL complex subunit 1 like)
- KCND3 (potassium voltage-gated channel subfamily D member 3)
- KLF12 (KLF transcription factor 12)
- LAMC2 (laminin subunit gamma 2)
- LAMC3 (laminin subunit gamma 3)
- LINC00574 (long independently transcribed non-coding RNA 574)
- LOC100288387
- LOC100290557
- LRRFIP1 (LRR binding FLII interacting protein 1)
- MALT1 (MALT1 paracaspase)
- MAPK8IP3 (mitogen-activated protein kinase 8 interacting protein 3)
- MARK2 (microtubule affinity regulating kinase 2)
- MCM3AP (minichromosome maintenance complex component 3 associated protein)
- ME1 (malic enzyme 1)
- NCR2 (natural cytotoxicity triggering receptor 2)
- NRL (neural retina leucine zipper)
- ODAM (odontogenic, ameloblast associated)
- OR1D2 (olfactory receptor family 1 subfamily D member 2)
- OSGIN1 (oxidative stress induced growth inhibitor 1)
- PATZ1 (POZ/BTB and AT hook containing zinc finger 1)
- PAWR (pro-apoptotic WT1 regulator)
- PBXIP1 (PBX homeobox interacting protein 1)
- PCBP3 (poly(rC) binding protein 3)
- PCDH12 (protocadherin 12)
- PCDHB11 (protocadherin beta 11)
- PDE10A (phosphodiesterase 10A)
- PFKFB2 (6-phosphofructo-2-kinase/fructose-2,6-biphosphatase 2)
- PGF (placental growth factor)
- PIGC (phosphatidylinositol glycan anchor biosynthesis class C)
- RAB11FIP5 (RAB11 family interacting protein 5)
- RAB6A (RAB6A, member RAS oncogene family)
- RASAL2 (RAS protein activator like 2)
- RIN3 (Ras and Rab interactor 3)
- SCAND2P (SCAN domain containing 2 pseudogene)
- SH3TC1 (SH3 domain and tetratricopeptide repeats 1)
- SPART (spartin)
- TAF1 (TATA-box binding protein associated factor 1)
- TBC1D2 (TBC1 domain family member 2)
- TBC1D22B (TBC1 domain family member 22B)
- TBX5 (T-box transcription factor 5)
- TGFBR1 (transforming growth factor beta receptor 1)
- THOC5 (THO complex subunit 5)
- THSD4 (thrombospondin type 1 domain containing 4)
- TPP1 (tripeptidyl peptidase 1)
- USP29 (ubiquitin specific peptidase 29)
- VCX2 (variable charge X-linked 2)
- WNT16 (Wnt family member 16)
- ZNF287 (zinc finger protein 287)
- ZNF415 (zinc finger protein 415)
- ZNF701 (zinc finger protein 701)

Down-regulated or lower (100):
TRIM45 CCDC85C STMN3 MYLK POU4F2 INPP5J USB1 MACF1 MRPS18C C1orf105 SLC12A8 A4GALT RAB3A CBX8 RAB36 IGFBP6 MCTP1 ZNF423 DNMT3A MRNIP GSPT2 C1orf21 ST3GAL5 MICAL1 CD8A
SAYSD1 SELL NFKBIL1 ZNF204P SCGB2A2 CTAGE9 CRIP1 ERN2 GMPR DNAJC28 H3C11 JMJD4 PLXNA3 PEX26 RSPH14 HLA-J TUT1 RNF208 ZFHX4 PAQR6 ERMAP CD82 DMTN FBXO31 LOC100288941
LY6G6C CD34 SPAG4 NOS1AP SEC14L2 RAI2 S100A2 HAMP PCDHA5 IRF2BP1 HCG4 NDRG4 IL22 CEL ZBTB48 HMOX1 RFPL3 PCOTH RPH3AL CYP26B1 STEAP4 ZNF205 AFAP1 EHBP1L1 N4BP3
ARID3B LINC03124 ZBTB33 CHKB PTPRS HIRA C5AR2 HSD17B14 SNUPN DPY19L1P1 UNC119 FAM110B ROBO3 LOC100289563 MSI1 SIPA1 RIN2 FKBP10 PGR VPS53 RPL23AP32 TGFB1I1 RAPGEFL1 ZNF862 ARHGEF16

Gene set: isosorbide-4742
